# CDA

Organism: Homo sapiens
Source: Enrichr library LINCS L1000 CRISPR KO Consensus Sigs
Set type: genes differentially expressed after knockdown, knockout, mutation or overexpression of the named gene
Resource: https://maayanlab.cloud/sigcom-lincs/#/Download

Up-regulated or higher (246):
ACAT2, ADD3, AIDA, AK4, AKAP7, ALDH1A2, ALDOC, ANXA6, APLP2, ARL6IP1, ASAP1, ASCL1, ASF1B, ASH2L, ASRGL1, ATP1A1, ATP8B1, AZIN1, B4GAT1, BCHE, BCL11B, BEX1, C7, CA2, CACNA2D2,
CALD1, CASP2, CBR3, CCDC47, CCKBR, CCND1, CCNF, CCNG1, CD200, CD36, CD99, CDC7, CDCA4, CEACAM5, CNR1, COL10A1, COL3A1, COPS7A, CPE, CPS1, CPVL, CSE1L, CXADR, CXCL12, CXCL14,
CYP2A6, DDHD2, DEGS1, DHFR, DIRAS3, DKK3, DLST, DNAJA3, DNMT3B, DPYD, DPYSL3, DTL, EI24, EIF4B, EIF5A, ELOVL6, EML4, ENPP1, EPCAM, ERLIN2, ESRP1, EXPH5, FADS2, FAM120A, FANCI,
FASN, FBP1, FGFR3, FHL1, FKBP10, FKBP5, FOXF1, FOXM1, FRZB, FTO, FUBP1, FXYD6, GAL, GALNT12, GANAB, GINS1, GLG1, GNAQ, GNAS, GTF2I, HADH, HAUS2, HDAC6, HEATR1, HELLS,
HEY1, HIP1, HNRNPA2B1, HNRNPA3, HNRNPD, HNRNPK, HOXB5, HS2ST1, HSD17B6, HYOU1, IARS2, ICMT, IGF1, IGFBP5, IL6ST, IMPA2, INSIG1, ISOC1, ITM2A, KDM5D, KIF15, KIFC1, KLHL23, KRT2, LANCL1,
LBR, LEFTY1, LIG1, LIN28A, LMNB1, LMO3, LSM5, LTBP1, LY6E, LYZ, MFHAS1, MSX1, MTHFD1, MTR, MYBL1, MYH10, MYH11, NAAA, NANOG, NCAPD3, NCAPG2, NDN, NETO2, NID1, NME4,
NOLC1, NPTX1, NR2F1, NRGN, NRP1, NTS, NUCKS1, NUDT11, NUDT21, NUDT9, OIP5, OLFM1, OPHN1, PARM1, PBX1, PCNP, PCSK1, PCYOX1L, PDIA3, PEG3, PLN, PRDX2, PRKACA, PRKAR2B, PRKCB,
PRKD3, PRKDC, PRMT2, PRR11, PRR7, PTCH1, PTDSS1, PTGIS, PTPRN2, RAD23B, RAD54B, RBP1, RCN2, RNF130, RPS4Y1, RUFY3, S100A4, SAMHD1, SCAMP1, SCD, SCD5, SCG2, SCG5, SELL, SET,
SFRP1, SLC2A4RG, SLC35A5, SLC35E2B, SLC39A8, SLC4A4, SLC5A6, SMARCC1, SORD, SORL1, SPAG16, SPARC, SPIN1, SPINK2, SRPRA, SRPX, SRRM1, SRSF1, SRSF7, STOM, SUCLG2, SV2A, SYNE2, TACC1, TBL1X,
TCF21, TCF7, TFDP1, TGFBR3, TKT, TMBIM6, TMEFF1, TMSB15A, TMT1A, TSPYL5, TXNIP, U2AF1, UNC13B, UNG, VANGL1, WFDC1, XPO7, YWHAB, ZNF160, ZNF318, ZW10

Down-regulated or lower (241):
ABHD4, AIM2, AK1, AKAP8L, AKAP9, AKR1B10, AKR1C3, ALDH1A1, AMDHD2, ANKRD10, ANKRD28, ARMCX6, ASNS, ASS1, ATF3, ATF7IP, ATP6V1D, BBOX1, BIK, BLVRB, BPGM, BTG2, BUD31, C1QA, C1QB,
CA12, CCDC28A, CCL20, CCN2, CD55, CD9, CDC34, CDKN1A, CEMIP, CFB, CHIC2, CITED2, CKM, CLTC, COCH, COMMD3, CP, CRCT1, CRIPT, CRYAB, CSRP2, CST1, CST7, CXCL1, CXCL10,
CXCL11, CXCL13, CXCL2, CXCL5, CXCL8, CYB5R1, DDIT3, DEFB1, DEPP1, DNAJB1, DNAJB2, DNAJB9, DNAJC2, DRC9, DUSP14, DUSP5, EFNA1, EGR1, EPHA2, ETHE1, FEZ2, FGGY, FHL2, FIS1, FNDC3B,
FOSL2, FTH1, FXR1, GADD45A, GALC, GALNT1, GCNT3, GEM, GLRX, GNA11, GPNMB, GPRC5A, GPX3, GRWD1, GTF2B, GZMA, HBP1, HDAC5, HMGCS1, HMOX1, HOXD3, HSPA1A, HSPA2, HSPA4L, HSPA6,
HSPB1, HSPB8, IFI27, IFIT3, IL18, IL1B, IL6, INHBA, INHBB, INPP4B, IRF7, IRF9, ISG20, ITGB4, JCHAIN, JUNB, KLHL24, KLHL41, KLK10, KLK11, KRT13, KRT14, KRT15, KRT16, KRT17,
KRT18, KRT23, KRT6A, KRT6B, KRT7, LBH, LTF, LYPD1, MAGEA1, MAGEA3, MAGEA6, MBNL2, MET, MMP1, MNAT1, MOSPD1, MT1X, MVP, MYC, MZB1, NEU1, NPC2, NPEPL1, NR4A1, NR4A2,
NUPR1, NXN, ODC1, OFD1, ORC5, P3H2, PARP12, PBXIP1, PDE4DIP, PDGFC, PEG10, PERP, PHLDA2, PLAAT3, PLK2, PMAIP1, POLD4, POU2AF1, PPP1R15A, PRSS23, PSEN1, PXDC1, RAB9A, RABAC1, RBKS,
RBM47, RELB, RGS13, RGS2, RHCG, RIN2, RIT1, RND3, RRAD, RRAGD, RRAS, RTN2, S100A2, S100A9, S100P, SERPINB1, SERPINB2, SFN, SIK1, SIRT7, SLC25A4, SLC2A1, SLC2A5, SLC38A1, SLPI,
SMPDL3A, SNAPC1, SPRR2B, SQSTM1, SSR4, SSX1, STAM, STC2, STK26, SULT1C2, SUPV3L1, TAX1BP3, TGM1, TIPARP, TM4SF1, TNFRSF12A, TNFSF10, TNFSF9, TNNC2, TNNT1, TNS3, TOM1, TPD52L1, TPSAB1, TPSB2,
TRIM29, TSPAN15, TTN, TUFT1, TYMP, UPP1, VAMP8, VGLL4, WDR45, YPEL5, ZBED2, ZEB1, ZNF185, ZNF394, ZNF410, ZNHIT1
